Organism: Homo sapiens
Source: Enrichr library L1000 Kinase and GPCR Perturbations
Set type: genes differentially expressed after knockdown, knockout, mutation or overexpression of the named gene
Resource: https://clue.io/

Up-regulated or higher (300):
KRTAP4-7, RPA4, ZNF225, C3orf36, CNKSR2, GPR176, TACR1, NOX3, RUBCN, CNOT4, NPHP4, LRTM1, FBXO22, FOXB1, TP53AIP1, ARID1A, P2RY1, HTR4, IL2, KRT84, IL19, HCN4, PTH, CFAP74, PSG4,
SCAI, FMO6P, SCNN1D, FLJ20712, PRO2964, ACVR1B, NOP14-AS1, MAP1A, SMAD5-AS1, SNAPC4, NADK, PIK3CG, ZDHHC18, ZNF407, SSTR2, EXOC6B, NFE2L2, CYSLTR1, PSG2, GRM5, OR10H2, TRAF3, ZNF674, SMARCD1, H2BC14,
TAS2R13, ANAPC13, CATR1, TIGD6, CRYBG2, MGC4859, ASB7, PSG1, CAPN10, ZZEF1, TBX4, PRDM9, NEUROG3, OCM2, IGHV5-78, PDCD1LG2, RAD21L1, GABRR1, GDF11, H3C11, OPRM1, CDC14A, SLC25A6, VPS39, FAM224A,
CAMKV, MYCNOS, ASIP, SLC38A12, KRTAP5-9, OPRD1, PURG, PAPOLG, A4GNT, OR7A17, LLPH, RBMY2FP, MRTFA, GRIP1, OR2J2, ELOA, FSCN2, GP5, GRID2, MFNG, NCR1, CEACAM4, NAGLU, CRYBA1, OTOF,
EXTL1, PLD1, MC3R, PMS2P4, HOXB8, HS3ST3B1, FOXN1, N4BP1, OR2F2, KCNE2, MYCN, TMEM127, IFNA2, MGC13053, PIGB, PCSK7, PCDHGA1, MAGEC3, ZNF695, TRPC5, WNT6, PSG11, RPL7, AFF2, ADRA1B,
GPR107, CCDC28B, PCDHGA11, MBD2, LOC79999, GNAT1, KIAA1654, ERICH1, FBXW10B, MROH9, HRH4, ASCL2, IL21R, MYO7B, GPR173, SOX21, EPB41L5, MOS, TRPM1, SP4, XCR1, ATF7, VHL, SCN10A, GCM1,
DCC, REEP4, P2RX2, KRT33A, NAG18, TCF3, NPHP1, VENTXP1, RAVER2, TMEM94, C10orf95, COLQ, PRDM11, RBM19, ADAMTS8, GTF3C5, PGRMC1, CCNK, FAM204A, ADGRG3, KNL1, GSPT1, GRM7, GH2, AJAP1,
GJA9, ADGRV1, HES2, H4C6, KIAA0408, KIAA0319, PLEKHH3, MAS1, ACOXL, LOC100129648, MGAT5, SCTR, FEZF2, EYA3, GPATCH2L, VAC14, LOC100130741, ECE1, GTPBP10, EPM2A, H1-5, CNR1, LATS1, VAV2, KRTAP9-9,
TIAM2, TRPV5, CHRNB4, ADAMTS6, PTBP3, KBTBD2, SGCD, GSTCD, GPR85, SOX30, ZNF234, PSG6, FSHB, PRDM5, SNRPD1, NFATC4, FER1L4, PRMT2IP, AVPR1A, PKM, PDGFB, TGFBR1, GFM1, DRD3, TLL2,
CHRND, OR7A10, CFAP68, PPP2R2B, JAK3, PKD2L2, SLC39A2, FOXC2, PDE6G, NTSR2, GABRQ, MIP, MPIG6B, B3GALT5, IL23A, ZNF440, SNX29P2, LRRC37BP1, ZBTB3, IFNA1, FBXO4, LRRN2, KRT19P2, THAP9, PLEKHG3,
SP3P, IGF2R, GUCY2F, GIPR, ZNF80, CDKL5, DIAPH2-AS1, RPL12, GCC1, HR44, ELL, MLNR, FRMPD4, IMPG1, ATXN2L, FRAS1, BMP8B, TECTA, PPEF1, IFNA10, PSG7, ATP1B4, GPR6, ANKS1B, ULK4,
PLA2G2E, AP4E1, ZNF41, IKZF2, H2BC13, PACC1, TP63, PSG3, HMGXB3, GCKR, RAB9BP1, OMP, ZNF668, UBA52, CYP2U1, BORCS8, PITPNM3, TEX13A, LHCGR, RFPL1S, HCRTR1, SPICE1, RPL22, KPNA1, MRPL20

Down-regulated or lower (300):
ABCC8, ABCD4, ABCG4, ABI2, ACSM1, ACTN3, ADAM20, ADCYAP1, ADRA2B, AGFG2, AGTR2, AKAP5, ALX3, AMN, ANKRD7, ANXA2P1, ARHGEF12, ATAD5, ATP12A, ATP6V1D, B3GALT1, BBS4, BEST2, BMPR1B, CASP5,
CCDC68, CCHCR1, CCIN, CCL16, CDH22, CDKL2, CELF1, CEP112, CHD1L, CHRNA2, CHRNB3, CHUK, CLCN2, CLCN5, CLUL1, CMA1, CMKLR1, CPT2, CROCCP3, CRYBB3, CSNK1G1, CST8, CTDNEP1, CYLC1, CYP2R1,
DBT, DIO3, DNALI1, DNM1, DNPEP, DVL3, EEF2KMT, EFCAB11, EFCAB6, EFR3B, EHMT2, EIF4A2, ELAC1, EMSY, EPHA5, EPHB2, ERCC4, F12, FAF1, FANCG, FBXW4P1, FGFR4, FLOT1, FN3KRP, FOXA2,
FOXJ3, G6PC2, GABRG3, GALNT8, GAPDH, GDNF, GGA1, GJB1, GLP1R, GNB5, GOLGA6A, GPR21, GPS2, GRM1, H2AP, HAUS5, HECW1, HNF1A, HNF4A, HOXA3, HTR1D, HTR1F, IFNA8, IFT54, IFT88,
IL21, IL37, IPO4, IRS4, JHY, KCNA10, KCNAB3, KCNJ14, KCNMB2, KCNV2, KEL, KIAA1614, KIF25, KIFBP, KLHL1, KLHL27, KRT83, L2HGDH, LINC00260, LMAN1L, LOC100130331, LOC100131298, LOC100294145, LOC644450, LRIT1,
LRRC40, MAP2K4, MAP3K20, MAPRE3, MBNL1, MBOAT7, MCF2, MEA1, MKS1, MRGBP, MTHFR, MTMR10, MTMR8, MTNR1A, MTRF1L, MUS81, MYEF2, NAT8B, NBEA, NCAPH2, NCKAP1, NDUFS2, NELFE, NHERF4, NLRP1,
NMT2, NOS1, NPR2, NPY2R, NRIP2, NSUN7, NUDT7, NUP88, OCLM, ODF1, ONECUT1, OR1F2P, OR2B6, OR2F1, OR2H1, OR51E2, OR7C1, OR7E24, OSGEPL1, PABPC1, PAOX, PARD3, PCCB, PCDHA2, PCDHGB6,
PCID2, PCNX2, PDGFA, PDHA2, PELP1, PFKFB2, PGM5, PGPEP1, PHF7, PKLR, PKN2, POLR3D, POLR3F, POU6F1, PPIA, PPP2R3C, PREX2, PRKAA2, PRKN, PRM1, PRND, PRPS1L1, PTGER3, PYGO1, RAB40AL,
RABGGTA, RAD52, RALGAPA1, RARS2, RBM48, RBPJL, RERE, RFC1, RGP1, RGS6, RGS7, RING1, RNF17, RNF31, ROBO3, RPL13A, RPL23AP53, RPL29, RPL3, RPL5, RPS6, RPS6KA6, RPS9, SAGE1, SCAND2P,
SCIN, SCN2B, SEMA6D, SIRT3, SIRT5, SLC13A3, SLC25A30, SLC34A1, SLC5A4, SLC66A1, SLC6A11, SLC9A3, SMAD4, SNRPC, SNRPN, SNX13, SNX6, SOAT2, SPACA1, SPINT3, SPTB, STUB1, SURF2, SVEP1, SYCE1L,
TAAR5, TACR3, TBX6, TEP1, TEX13B, THAP11, THOC5, THPO, TJAP1, TLX1, TMC7, TMEM151B, TNFSF12, TNNI3, TNNI3K, TNP1, TPT1, TRIM23, TRMT9B, TRPC7, TSBP1, TTC22, TTPA, TUBA8, UBE4A,
UNC93A, USP27X, USP33, USP49, VN1R1, VPS16, WNT2B, XRCC6, XYLB, ZC2HC1C, ZCCHC4, ZFP64, ZFYVE9, ZHX3, ZIC4, ZNF276, ZNF280B, ZNF355P, ZNF44, ZNF473, ZNF484, ZNF586, ZNF639, ZNF749, ZNF821

Gene list: RIPK2 knockdown 96h PC3
